Gene list: CPC006 SKM1 6H-ct-200783-10.0
Species: Homo sapiens
Database: Enrichr library LINCS L1000 Chem Pert
Set type: genes differentially expressed after treatment with a drug or compound
Resource: https://clue.io/

Up-regulated or higher (141):
COQ8B, CALM3, HLTF, NPAS1, NRXN3, LMO4, IFRD1, COPZ1, ETV2, XK, SMC1A, KCNK5, NR0B2, CRBN, CD81, MELK, FEZ1, CTBP1, NR0B1, NUDT9, RAB27A, UBE2C, GGCX, NREP, ZNF586,
PTPRJ, LILRB3, CLN3, DKFZP434A062, IPO9, IFI44L, ASRGL1, ARRB2, CCKAR, LAMA1, COQ6, MARS1, EI24, DBI, CFH, USP15, TBC1D1, CLEC16A, STX1A, CASKIN2, DICER1, SPDL1, PHGDH, KDM5B, CDH3,
INVS, SOS2, NOX4, NPBWR2, DCN, IGHM, CYLD, PTGES, HUNK, LIMK1, TF, DNTTIP2, RFC2, GRK6, MLEC, GDI2, LAMP2, MAP3K7, NPRL3, NSUN6, CCND2, PPFIBP1, PHKA1, AMMECR1, ATP6V0A1,
HSP90B1, AKTIP, HSPH1, PTPN2, OSBPL1A, ERG, FBXO9, DENND2D, AMIGO2, LOX, DPM2, YRDC, DAPK1, MPZL1, ANKRA2, MRPL24, ADCYAP1, ADCY2, HOMER2, COL4A3, ACAA2, SULT1E1, AASS, CEP104, PTK2B,
EOLA1, PMP22, NPPB, ANKRD12, EPS8, AURKA, SH3BP5, TRIM13, MAPK1IP1L, ERLIN1, TJAP1, GJB3, RNF34, RITA1, GYG2, ANK1, CUL9, ANAPC13, EP300, DTNB, PATJ, BCKDK, ATP2B1, DBH, COPZ2,
ESR1, SSBP2, PRNP, TCP11L1, AAK1, CDHR1, CPNE3, BCL10, DTL, WASHC4, ADARB1, ZNF10, ADH5, POU3F2, UBQLN2, CORO1A

Down-regulated or lower (92):
- CEP57 (centrosomal protein 57)
- TRIM23 (tripartite motif containing 23)
- ZNF821 (zinc finger protein 821)
- DACH1 (dachshund family transcription factor 1)
- ASMT (acetylserotonin O-methyltransferase)
- ERBB2 (erb-b2 receptor tyrosine kinase 2)
- FAM149A (family with sequence similarity 149 member A)
- SLC25A16 (solute carrier family 25 member 16)
- INPP5K (inositol polyphosphate-5-phosphatase K)
- GPRASP3 (G protein-coupled receptor associated sorting protein family member 3)
- ARL6IP4 (ARF like GTPase 6 interacting protein 4)
- DOHH (deoxyhypusine hydroxylase)
- BAD (BCL2 associated agonist of cell death)
- DNAJC22 (DnaJ heat shock protein family (Hsp40) member C22)
- ICAM3 (intercellular adhesion molecule 3)
- LPGAT1 (lysophosphatidylglycerol acyltransferase 1)
- EPB41L2 (erythrocyte membrane protein band 4.1 like 2)
- AKR1C1 (aldo-keto reductase family 1 member C1)
- GALR3 (galanin receptor 3)
- DLGAP1 (DLG associated protein 1)
- ALDH9A1 (aldehyde dehydrogenase 9 family member A1)
- CRYAB (crystallin alpha B)
- CCHCR1 (coiled-coil alpha-helical rod protein 1)
- NTRK3 (neurotrophic receptor tyrosine kinase 3)
- NRAS (NRAS proto-oncogene, GTPase)
- ARTN (artemin)
- ETV4 (ETS variant transcription factor 4)
- BNIP3 (BCL2 interacting protein 3)
- CACNB1 (calcium voltage-gated channel auxiliary subunit beta 1)
- NFKB2 (nuclear factor kappa B subunit 2)
- FGFR2 (fibroblast growth factor receptor 2)
- NOL7 (nucleolar protein 7)
- RMC1 (regulator of MON1-CCZ1)
- CD27 (CD27 molecule)
- CCN2 (cellular communication network factor 2)
- CEP164 (centrosomal protein 164)
- HTR3A (5-hydroxytryptamine receptor 3A)
- NRF1 (nuclear respiratory factor 1)
- PIK3C3 (phosphatidylinositol 3-kinase catalytic subunit type 3)
- TNFRSF4 (TNF receptor superfamily member 4)
- TPD52L2 (TPD52 like 2)
- ZNF862 (zinc finger protein 862)
- CTNNA1 (catenin alpha 1)
- ALDOA (aldolase, fructose-bisphosphate A)
- HADHB (hydroxyacyl-CoA dehydrogenase trifunctional multienzyme complex subunit beta)
- CNTNAP1 (contactin associated protein 1)
- TGFBR2 (transforming growth factor beta receptor 2)
- CHN2 (chimerin 2)
- ZMYM2 (zinc finger MYM-type containing 2)
- AJAP1 (adherens junctions associated protein 1)
- QTGAL (queuosine-tRNA galactosyltransferase)
- PSMG1 (proteasome assembly chaperone 1)
- RXYLT1 (ribitol xylosyltransferase 1)
- ZNF451 (zinc finger protein 451)
- TNFRSF21 (TNF receptor superfamily member 21)
- IVNS1ABP (influenza virus NS1A binding protein)
- KCNJ12 (potassium inwardly rectifying channel subfamily J member 12)
- C19orf53 (chromosome 19 open reading frame 53)
- ARIH2 (ariadne RBR E3 ubiquitin protein ligase 2)
- EEF1D (eukaryotic translation elongation factor 1 delta)
- C2 (complement C2)
- ADGRB3 (adhesion G protein-coupled receptor B3)
- LHCGR (luteinizing hormone/choriogonadotropin receptor)
- CCNF (cyclin F)
- EYA2 (EYA transcriptional coactivator and phosphatase 2)
- DDAH1 (dimethylarginine dimethylaminohydrolase 1)
- GINS3 (GINS complex subunit 3)
- RC3H2 (ring finger and CCCH-type domains 2)
- BEX4 (brain expressed X-linked 4)
- ECEL1 (endothelin converting enzyme like 1)
- PPP1R17 (protein phosphatase 1 regulatory subunit 17)
- ARHGAP35 (Rho GTPase activating protein 35)
- GABRA4 (gamma-aminobutyric acid type A receptor subunit alpha4)
- CLEC1B (C-type lectin domain family 1 member B)
- FXR2 (FMR1 autosomal homolog 2)
- HDAC6 (histone deacetylase 6)
- PTPRF (protein tyrosine phosphatase receptor type F)
- HAND2 (heart and neural crest derivatives expressed 2)
- AOAH (acyloxyacyl hydrolase)
- COMT (catechol-O-methyltransferase)
- PTPRA (protein tyrosine phosphatase receptor type A)
- CD207 (CD207 molecule)
- SMNDC1 (survival motor neuron domain containing 1)
- CHEK1 (checkpoint kinase 1)
- GATA3 (GATA binding protein 3)
- RASGRF1 (Ras protein specific guanine nucleotide releasing factor 1)
- SHC1 (SHC adaptor protein 1)
- GUCY1B1 (guanylate cyclase 1 soluble subunit beta 1)
- DOT1L (DOT1 like histone lysine methyltransferase)
- ZSCAN32 (zinc finger and SCAN domain containing 32)
- CDK10 (cyclin dependent kinase 10)
- TSPOAP1 (TSPO associated protein 1)
